idazoxan-6465
Homo sapiens, Harmonizome dataset CMAP Signatures of Differentially Expressed Genes for Small Molecules

Set type: small molecule perturbation
Association: gene-small molecule associations by differential expression of gene following small molecule perturbation
Measurement: gene expression by microarray

Increased expression (98):
AGAP2, ANXA2P3, APBA2, ARTN, ATP1A2, ATP6V1C1, BMP4, C1orf54, CAMK2B, CD44, CD53, CD82, CFAP69, CHRND, CLEC7A, CMKLR2, CNOT4, CNPY4, COMT, CPLANE1, DCAF15, DPY19L2P2, DUSP10, ELOA2, ELP6,
FER, GULP1, H2BC15, HAPLN1, HPGD, HRH3, IFNA2, IGHM, ISG20L2, KCND3, KCNJ5, KIF25-AS1, KRT12, LILRA1, LILRB3, LRP12, LTC4S, LY9, MIER2, MTCP1, MXD4, MYL4, N4BP2L1, NFKBIB, NR1I3,
NR5A2, NUDCD3, OASL, OPCML, OR2H2, PAX8, PCDHB13, PCDHB3, PDZD2, PEX11A, PIGQ, PPIAL4A, PPP1R2C, PPP2R5D, PRKCA, QKI, RBM12B-AS1, RIN3, RPL3L, RPS6KA2, RUFY3, SCNN1A, SERGEF, SGK2, SLC12A4,
SLC4A4, SLC6A16, SMAD3, SORBS1, SPN, SUGP1, TBC1D19, TEF, TENM4, TET3, THPO, TPSG1, TRAF3IP3, TRD, TRIM2, TRMO, UBOX5, ULBP2, URB1, USH1C, WHRN, ZNF589, ZNF606

Decreased expression (99):
- AAAS (aladin WD repeat nucleoporin)
- ABI3BP (ABI family member 3 binding protein)
- ACTL8 (actin like 8)
- AFF4 (ALF transcription elongation factor 4)
- AHCTF1 (AT-hook containing transcription factor 1)
- ALOX15 (arachidonate 15-lipoxygenase)
- ARC (activity regulated cytoskeleton associated protein)
- ASPN (asporin)
- ASPSCR1 (ASPSCR1 tether for SLC2A4, UBX domain containing)
- BAG4 (BAG cochaperone 4)
- BAHD1 (bromo adjacent homology domain containing 1)
- BCL11B (BCL11 transcription factor B)
- BCORL1 (BCL6 corepressor like 1)
- C10orf95 (chromosome 10 open reading frame 95)
- C1orf159 (chromosome 1 open reading frame 159)
- CA11 (carbonic anhydrase 11 (inactive))
- CACNA1H (calcium voltage-gated channel subunit alpha1 H)
- CGA (glycoprotein hormones, alpha polypeptide)
- CHML (CHM like Rab escort protein)
- CHST11 (carbohydrate sulfotransferase 11)
- CISH (cytokine inducible SH2 containing protein)
- CORO1A (coronin 1A)
- CRLF1 (cytokine receptor like factor 1)
- CWF19L1 (CWF19 like cell cycle control factor 1)
- DSCAM (DS cell adhesion molecule)
- DUSP2 (dual specificity phosphatase 2)
- EAF2 (ELL associated factor 2)
- EGFL7 (EGF like domain multiple 7)
- ENTPD5 (ectonucleoside triphosphate diphosphohydrolase 5)
- FAAP100 (FA core complex associated protein 100)
- FAM110B (family with sequence similarity 110 member B)
- FBXO2 (F-box protein 2)
- FBXW7 (F-box and WD repeat domain containing 7)
- GAN (gigaxonin)
- GNL3LP1 (G protein nucleolar 3 like pseudogene 1)
- GPRIN2 (G protein regulated inducer of neurite outgrowth 2)
- GSTM1 (glutathione S-transferase mu 1)
- GTF2A1 (general transcription factor IIA subunit 1)
- H1-4 (H1.4 linker histone, cluster member)
- HSPA1L (heat shock protein family A (Hsp70) member 1 like)
- IL17RA (interleukin 17 receptor A)
- INCENP (inner centromere protein)
- KIF13B (kinesin family member 13B)
- KLHL21 (kelch like family member 21)
- KREMEN2 (kringle containing transmembrane protein 2)
- LCP1 (lymphocyte cytosolic protein 1)
- LOC100131532 (uncharacterized LOC100131532)
- LOC390998
- LRRC61 (leucine rich repeat containing 61)
- MAPK12 (mitogen-activated protein kinase 12)
- MATK (megakaryocyte-associated tyrosine kinase)
- MBNL3 (muscleblind like splicing regulator 3)
- MCTP1 (multiple C2 and transmembrane domain containing 1)
- MED31 (mediator complex subunit 31)
- MFSD12 (major facilitator superfamily domain containing 12)
- N4BP3 (NEDD4 binding protein 3)
- NOL12 (nucleolar protein 12)
- NOS1AP (nitric oxide synthase 1 adaptor protein)
- NR1H2 (nuclear receptor subfamily 1 group H member 2)
- NUDT18 (nudix hydrolase 18)
- P2RY1 (purinergic receptor P2Y1)
- PARD6A (par-6 family cell polarity regulator alpha)
- PKN1 (protein kinase N1)
- PLEKHA6 (pleckstrin homology domain containing A6)
- PLEKHO2 (pleckstrin homology domain containing O2)
- PMCHL1 (pro-melanin concentrating hormone like 1 (pseudogene))
- POLA1 (DNA polymerase alpha 1, catalytic subunit)
- POLH (DNA polymerase eta)
- PRELID3A (PRELI domain containing 3A)
- RASSF8 (Ras association domain family member 8)
- RELB (RELB proto-oncogene, NF-kB subunit)
- RNF31 (ring finger protein 31)
- SHARPIN (SHANK associated RH domain interactor)
- SLC20A2 (solute carrier family 20 member 2)
- SLC26A2 (solute carrier family 26 member 2)
- SLC38A12 (solute carrier family 38 member 12)
- SLC41A3 (solute carrier family 41 member 3)
- SLC44A1 (solute carrier family 44 member 1)
- SLC68A1 (solute carrier family 68 member 1)
- SLC8B1 (solute carrier family 8 member B1)
- SLIT2 (slit guidance ligand 2)
- SMPDL3B (sphingomyelin phosphodiesterase acid like 3B)
- SOX12 (SRY-box transcription factor 12)
- SPAG4 (sperm associated antigen 4)
- SRPX (sushi repeat containing protein X-linked)
- STX5 (syntaxin 5)
- SUOX (sulfite oxidase)
- SYBU (syntabulin)
- TAF15 (TATA-box binding protein associated factor 15)
- TESC (tescalcin)
- TESK1 (testis associated actin remodelling kinase 1)
- TM6SF1 (transmembrane 6 superfamily member 1)
- TRMT9B (tRNA methyltransferase 9B (putative))
- TUBA3C (tubulin alpha 3c)
- TUBA4A (tubulin alpha 4a)
- USP27X (ubiquitin specific peptidase 27 X-linked)
- ZNF350 (zinc finger protein 350)
- ZNF675 (zinc finger protein 675)
- ZNF862 (zinc finger protein 862)
